Gene set: CPC006 MDST8 6H-BRD-K56343971-10.0
Species: Homo sapiens
Database: Enrichr library LINCS L1000 Chem Pert
Set type: genes differentially expressed after treatment with a drug or compound
Resource: https://clue.io/

Up-regulated or higher (122):
- AGK (acylglycerol kinase)
- HEMK1 (HemK methyltransferase 1, mitochondrial release factors N(5)-glutamine)
- CD4 (CD4 molecule)
- GRID2 (glutamate ionotropic receptor delta type subunit 2)
- ARSD (arylsulfatase D)
- MAP2K2 (mitogen-activated protein kinase kinase 2)
- CASKIN2 (CASK interacting protein 2)
- EPHB2 (EPH receptor B2)
- GPRASP3 (G protein-coupled receptor associated sorting protein family member 3)
- KCNK5 (potassium two pore domain channel subfamily K member 5)
- BCLAF1 (BCL2 associated transcription factor 1)
- SKIC2 (SKI2 subunit of superkiller complex)
- CNOT8 (CCR4-NOT transcription complex subunit 8)
- LRPAP1 (LDL receptor related protein associated protein 1)
- TMEM230 (transmembrane protein 230)
- BABAM2 (BRISC and BRCA1 A complex member 2)
- DYNC2LI1 (dynein cytoplasmic 2 light intermediate chain 1)
- ACO2 (aconitase 2)
- RHOA (ras homolog family member A)
- TMEM97 (transmembrane protein 97)
- CPA4 (carboxypeptidase A4)
- GYS1 (glycogen synthase 1)
- ADCY2 (adenylate cyclase 2)
- SLC27A3 (solute carrier family 27 member 3)
- CASP6 (caspase 6)
- ENTREP3 (endosomal transmembrane epsin interactor 3)
- FOXM1 (forkhead box M1)
- TRIM13 (tripartite motif containing 13)
- LSM14A (LSM14A mRNA processing body assembly factor)
- RBM15B (RNA binding motif protein 15B)
- MNAT1 (MNAT1 component of CDK activating kinase)
- PPARG (peroxisome proliferator activated receptor gamma)
- CYTH2 (cytohesin 2)
- FBXL12 (F-box and leucine rich repeat protein 12)
- PRKAR1B (protein kinase cAMP-dependent type I regulatory subunit beta)
- ASRGL1 (asparaginase and isoaspartyl peptidase 1)
- GDI2 (GDP dissociation inhibitor 2)
- CCDC25 (coiled-coil domain containing 25)
- CALM1 (calmodulin 1)
- CCND2 (cyclin D2)
- NOP14-AS1 (NOP14 antisense RNA 1)
- AP3D1 (adaptor related protein complex 3 subunit delta 1)
- DRD2 (dopamine receptor D2)
- DCAF10 (DDB1 and CUL4 associated factor 10)
- CDC14B (cell division cycle 14B)
- C11orf71 (chromosome 11 open reading frame 71)
- CROCC (ciliary rootlet coiled-coil, rootletin)
- SNCA (synuclein alpha)
- GRIK1 (glutamate ionotropic receptor kainate type subunit 1)
- ADRA2B (adrenoceptor alpha 2B)
- CD47 (CD47 molecule)
- C2CD5 (C2 calcium dependent domain containing 5)
- APRT (adenine phosphoribosyltransferase)
- TRAPPC3 (trafficking protein particle complex subunit 3)
- STXBP2 (syntaxin binding protein 2)
- VWA7 (von Willebrand factor A domain containing 7)
- MT1G (metallothionein 1G)
- COL8A2 (collagen type VIII alpha 2 chain)
- COTL1 (coactosin like F-actin binding protein 1)
- COQ8A (coenzyme Q8A)
- ARID5A (AT-rich interaction domain 5A)
- PRCP (prolylcarboxypeptidase)
- DTL (denticleless E3 ubiquitin protein ligase adapter)
- DHRS12 (dehydrogenase/reductase 12)
- CHML (CHM like Rab escort protein)
- EIF3M (eukaryotic translation initiation factor 3 subunit M)
- AMBN (ameloblastin)
- DSP (desmoplakin)
- CCL25 (C-C motif chemokine ligand 25)
- HECW1 (HECT, C2 and WW domain containing E3 ubiquitin protein ligase 1)
- B9D2 (B9 domain containing 2)
- ELK4 (ETS transcription factor ELK4)
- ZSCAN2 (zinc finger and SCAN domain containing 2)
- GPHN (gephyrin)
- NBR1 (NBR1 autophagy cargo receptor)
- AKAP13 (A-kinase anchoring protein 13)
- BTF3P11 (basic transcription factor 3 pseudogene 11)
- CRB1 (crumbs cell polarity complex component 1)
- ADH5 (alcohol dehydrogenase 5 (class III), chi polypeptide)
- CDH3 (cadherin 3)
- CCNC (cyclin C)
- ATP2C1 (ATPase secretory pathway Ca2+ transporting 1)
- CHRD (chordin)
- MTMR7 (myotubularin related protein 7)
- CBLL1 (Cbl proto-oncogene like 1)
- PARD3 (par-3 family cell polarity regulator)
- CDHR1 (cadherin related family member 1)
- CDK10 (cyclin dependent kinase 10)
- CHRNA9 (cholinergic receptor nicotinic alpha 9 subunit)
- ADRA2A (adrenoceptor alpha 2A)
- GAP43 (growth associated protein 43)
- ANP32A (acidic nuclear phosphoprotein 32 family member A)
- CENPN (centromere protein N)
- DNAH9 (dynein axonemal heavy chain 9)
- GEMIN4 (gem nuclear organelle associated protein 4)
- BLOC1S1 (biogenesis of lysosomal organelles complex 1 subunit 1)
- ERBIN (erbb2 interacting protein)
- TBC1D31 (TBC1 domain family member 31)
- FBXO9 (F-box protein 9)
- NCR3 (natural cytotoxicity triggering receptor 3)
- CCDC59 (coiled-coil domain containing 59)
- EPOR (erythropoietin receptor)
- DSE (dermatan sulfate epimerase)
- ERLIN1 (ER lipid raft associated 1)
- MPC2 (mitochondrial pyruvate carrier 2)
- IGFBP1 (insulin like growth factor binding protein 1)
- CD3G (CD3 gamma subunit of T-cell receptor complex)
- COCH (cochlin)
- MEIS3P1 (Meis homeobox 3 pseudogene 1)
- MAIP1 (matrix AAA peptidase interacting protein 1)
- CYP2W1 (cytochrome P450 family 2 subfamily W member 1)
- JUN (Jun proto-oncogene, AP-1 transcription factor subunit)
- GOLGB1 (golgin B1)
- C5 (complement C5)
- ABI2 (abl interactor 2)
- CSHL1 (chorionic somatomammotropin hormone like 1)
- CD55 (CD55 molecule (Cromer blood group))
- SOX4 (SRY-box transcription factor 4)
- CD7 (CD7 molecule)
- ERBB3 (erb-b2 receptor tyrosine kinase 3)
- ENPP1 (ectonucleotide pyrophosphatase/phosphodiesterase 1)
- MBNL2 (muscleblind like splicing regulator 2)

Down-regulated or lower (94):
CROCCP3, ACOX1, PTPRF, EHMT1, EPHA3, ATXN2L, ASPH, AGL, AKIRIN2-AS1, CCL5, CLTA, ABCA5, DYRK2, C1orf35, CLN8, FAM149B1, HTR5A, HDAC6, CFAP45, GNL3L, HLA-DMA, CDC40, PRAF2, ARHGAP19, LINC01565,
IL4R, PLEKHH3, HNF4A, AQP1, ARHGAP28, ITIH3, MELK, CLCNKB, AKR1B1, BATF, AMACR, TMEM109, CTAG2, KCNQ2, NCK2, ANKRA2, NUDT7, APOBR, G6PC2, CENPS, HNRNPAB, ZNF768, ARHGAP22, CTNNAL1, NAXD,
C2, CA12, DCUN1D4, PUF60, DLGAP4, CTSE, GOSR1, CBFA2T2, RAP2A, GFPT2, NRXN2, XRCC4, ABCA6, CXCR5, GNPAT, EML3, MCTP1, RUVBL1, FOXG1, PGM1, AKR1A1, FAM153A, ATP2C1, CA4, NOTCH1,
GTF3C2, PRAMEF11, HFE, FAM149A, CHMP6, NPM1, IQSEC3, BCLAF1, SH3BP5, PRAMEF12, P4HTM, LINC00115, ALX3, COPS7B, NUP62, ALG12, ABL1, BHLHE40, DSG2
